Organism: Homo sapiens
Source: Harmonizome dataset CMAP Signatures of Differentially Expressed Genes for Small Molecules
Set type: small molecule perturbation
Association: gene-small molecule associations by differential expression of gene following small molecule perturbation
Measurement: gene expression by microarray

Increased expression (99):
UCP1 DTX3 ADAM23 ANP32A-IT1 GAS2L1 FZR1 MORC1 RGS16 AKAP5 RFXAP REX1BD DTX2P1-UPK3BP1-PMS2P11 PRKCI XYLB GAD2 TIAM2 CRTC1 SLC4A4 RAG1 RTL10 GPD1 RHO ABCC9 STAT2 RS1
RNF39 PHTF2 PSTPIP2 FAS SAYSD1 HLA-DRB4 TREX1 LINC00115 PRSS12 SLC5A3 SP110 TNNT3 TEX41 DST KANSL1L PTGER1 MIA2 DLX5 CEP162 PIN1P1 STK17A ZC3H7B HCFC1R1 CDKN1C VPS50
CDC25A PHLDB1 SAMD4A NRF1 TFCP2L1 BCL11A PGAP4 KCTD14 CEACAM6 ANGPT4 THBD HTR7 HUWE1 PPBP TRIM3 CALHM2 GAL3ST4 ZBED1 TMEM242 PRIM2 KLHL4 ALK CHRNA9 SAT1 CDK20
DTX2 CEMP1 PASK SOS2 PENK GCNT3 TRMT44 EPOR PALM PLPBP KAZALD1 SLC25A37 LOXL3 CST4 APBB2 AKAP7 FUT6 ZNF24 C11orf68 TP63 SIRT4 ABCC2 FAM120C TLE2

Decreased expression (99):
- ABCB8 (ATP binding cassette subfamily B member 8)
- ADAMTS3 (ADAM metallopeptidase with thrombospondin type 1 motif 3)
- ALOX15B (arachidonate 15-lipoxygenase type B)
- ANKRD11 (ankyrin repeat domain 11)
- AP1AR (adaptor related protein complex 1 associated regulatory protein)
- ARHGAP22 (Rho GTPase activating protein 22)
- ARMC7 (armadillo repeat containing 7)
- ARRB2 (arrestin beta 2)
- AXIN1 (axin 1)
- B9D2 (B9 domain containing 2)
- BICRA (BRD4 interacting chromatin remodeling complex associated protein)
- BIN3 (bridging integrator 3)
- BRD1 (bromodomain containing 1)
- BST1 (bone marrow stromal cell antigen 1)
- CACNA2D2 (calcium voltage-gated channel auxiliary subunit alpha2delta 2)
- CAPN15 (calpain 15)
- CCNO (cyclin O)
- CHI3L2 (chitinase 3 like 2)
- CLEC16A (C-type lectin domain containing 16A)
- CRYBB2P1 (crystallin beta B2 pseudogene 1)
- CUZD1 (CUB and zona pellucida like domains 1)
- CXCL1 (C-X-C motif chemokine ligand 1)
- DDN (dendrin)
- DRC4 (dynein regulatory complex subunit 4)
- EPN1 (epsin 1)
- ERO1B (endoplasmic reticulum oxidoreductase 1 beta)
- EYA4 (EYA transcriptional coactivator and phosphatase 4)
- FAT4 (FAT atypical cadherin 4)
- FBXL7 (F-box and leucine rich repeat protein 7)
- FGF23 (fibroblast growth factor 23)
- FOXN2 (forkhead box N2)
- FSTL3 (follistatin like 3)
- GBX2 (gastrulation brain homeobox 2)
- GCNT2 (glucosaminyl (N-acetyl) transferase 2 (I blood group))
- GJA9 (gap junction protein alpha 9)
- GNA14 (G protein subunit alpha 14)
- GNL3LP1 (G protein nucleolar 3 like pseudogene 1)
- GPRIN2 (G protein regulated inducer of neurite outgrowth 2)
- H1-0 (H1.0 linker histone)
- H1-3 (H1.3 linker histone, cluster member)
- H1-4 (H1.4 linker histone, cluster member)
- IGLL1 (immunoglobulin lambda like polypeptide 1)
- ITGAL (integrin subunit alpha L)
- ITPKA (inositol-trisphosphate 3-kinase A)
- KCTD5 (potassium channel tetramerization domain containing 5)
- KMT5A (lysine methyltransferase 5A)
- KPNA5 (karyopherin subunit alpha 5)
- LMNB1 (lamin B1)
- MMP3 (matrix metallopeptidase 3)
- MTERF4 (mitochondrial transcription termination factor 4)
- MYO1F (myosin IF)
- NACC2 (NACC family member 2)
- NLGN1 (neuroligin 1)
- NME5 (NME/NM23 family member 5)
- NOD1 (nucleotide binding oligomerization domain containing 1)
- OPA3 (outer mitochondrial membrane lipid metabolism regulator OPA3)
- OR7E156P (olfactory receptor family 7 subfamily E member 156 pseudogene)
- OSMR (oncostatin M receptor)
- PDE6B (phosphodiesterase 6B)
- PIP (prolactin induced protein)
- PLD3 (phospholipase D family member 3)
- PLEKHF1 (pleckstrin homology and FYVE domain containing 1)
- PMM2 (phosphomannomutase 2)
- PPP1R10 (protein phosphatase 1 regulatory subunit 10)
- PPP3R1 (protein phosphatase 3 regulatory subunit B, alpha)
- PRSS8 (serine protease 8)
- PTGS2 (prostaglandin-endoperoxide synthase 2)
- QSER1 (glutamine and serine rich 1)
- RAB33B (RAB33B, member RAS oncogene family)
- RABL6 (RAB, member RAS oncogene family like 6)
- RALGDS (ral guanine nucleotide dissociation stimulator)
- RASSF1 (Ras association domain family member 1)
- RHOBTB2 (Rho related BTB domain containing 2)
- RNF125 (ring finger protein 125)
- RSPH14 (radial spoke head 14 homolog)
- RUFY2 (RUN and FYVE domain containing 2)
- S100A3 (S100 calcium binding protein A3)
- SCD5 (stearoyl-CoA desaturase 5)
- SCGB2A2 (secretoglobin family 2A member 2)
- SCUBE3 (signal peptide, CUB domain and EGF like domain containing 3)
- SETD1B (SET domain containing 1B, histone lysine methyltransferase)
- SGK2 (serum/glucocorticoid regulated kinase 2)
- SLAMF7 (SLAM family member 7)
- SLC7A9 (solute carrier family 7 member 9)
- STIM1 (stromal interaction molecule 1)
- TAB1 (TGF-beta activated kinase 1 (MAP3K7) binding protein 1)
- THRAP3 (thyroid hormone receptor associated protein 3)
- TICAM1 (TIR domain containing adaptor molecule 1)
- TSNAXIP1 (translin associated factor X interacting protein 1)
- TTLL1 (TTL family tubulin polyglutamylase complex subunit L1)
- USP19 (ubiquitin specific peptidase 19)
- WDR18 (WD repeat domain 18)
- WFDC2 (WAP four-disulfide core domain 2)
- ZC3H3 (zinc finger CCCH-type containing 3)
- ZFP30 (ZFP30 zinc finger protein)
- ZNF276 (zinc finger protein 276)
- ZNF446 (zinc finger protein 446)
- ZNF747 (zinc finger protein 747)
- ZXDB (zinc finger X-linked duplicated B)

Gene list: mycophenolic acid-4019
